Organism: Homo sapiens
Source: KnockTF
Method: differential expression after knockdown or knockout of a transcription factor or cofactor; direction is not given

Most changed genes, in the source's order (500):
ZFP28, ATP6V1G2, PCDH10, LSP1, CTTNBP2, PDGFRB, ZNF704, XAGE1B, TFEC, EPS8, PRTG, TG, CYTIP, SIDT1, A2M, CYP4X1, NRXN3, MRO, DCC, IL1RAP, LIN7A, C16orf89, AQP6, CADPS, HMOX1,
TFAP2C, PRSS22, RPPH1, EFEMP1, IL1B, APOA2, ATP1A2, FAM171B, CACNG7, NSG2, CHRNA3, B3GAT1, VWF, FGD5, DISP3, PRODH2, OR1D5, SPOCK1, NRP1, MTUS2, NLRP3, BNC2, LOC100130950, ATP4A, SLC22A2,
CTRC, C1QTNF1, PRKN, COL20A1, JAG1, MYH15, PKD1L2, ENOX1, RPL31P11, DTX1, ELSPBP1, SFTPB, MYL7, FRMD4B, PAG1, DPP6, ZIC1, DPYSL5, FAM170B, DMRT2, IGFBP5, B3GNT7, KLHDC7A, PLD5, FAM111B,
LMO3, EPHA8, DCLK1, ZNF618, TMEM151A, MIR17HG, ACOX2, BMP7, CYP4F2, CDH1, CCDC141, SLC35F3, ZNF135, SRGAP3, CABP1, COL5A3, FMOD, MAGEA10, DSC3, TNS3, C4BPA, AMBN, SAMD13, CD3E, MSH4,
CALCRL, SLC1A3, CDH13, PLEKHG4B, ALOX15, CACNB4, ARMCX4, FRG2B, OPRM1, GLB1L3, PAK3, FLI1, EYS, PODN, TPD52, OR6M1, PSORS1C1, CAPN8, RAET1K, FITM1, KLK3, SYT8, CCDC68, NLGN1, TMEM119,
CTNNA3, ARSI, CES1P1, HAL, FPGT-TNNI3K, ABCC8, CATSPER1, TSPAN1, DUOX2, FGF12, TREM1, CSDC2, NAALADL2, UPK3B, DUSP26, NRG2, SOX7, LRRC19, FAM180A, EVC, PGC, CCN6, CTSE, EVPL, KLF12,
ZNF365, HMGA2, OTOA, SLC6A20, PDE7B, PCSK1, GPC6, AGBL4, MBP, SULT1A4, ILDR1, NBEA, MATN2, RAMP1, GATA3, RNF112, EPS8L3, LOC440700, ADRB1, DENND2A, ALOXE3, IL11, OTOF, COL16A1, CLDN2,
KRT42P, TMEM176A, ATP8B1, FBN3, ANXA13, TFPI2, PGLYRP3, ZFP91-CNTF, TMIGD2, CD300A, CUX2, LOX, MYO5C, FHOD3, ADAMTS17, GRIP2, CDH12, EPHB1, CCBE1, TMEM105, GCNT1, HIF3A, VSTM2L, KCNJ10, CDH5,
SH2D1A, LRRTM1, MSR1, AQP2, DUOXA1, HEATR4, SCUBE2, SLC4A4, PADI2, SLC22A8, SLC25A27, GP2, CYP4F22, DLL1, TYROBP, UNC5B, ARHGEF4, ABCG2, IL7R, SOX30, SYNE1, PROK1, RASSF6, PCDH7, SELPLG,
PRRX2, PRSS45P, TSSK2, LRGUK, ZFP2, RIMS4, OGN, NID1, MUC5B, SPP1, GRIA3, KANK4, ANK2, CA10, FMN2, B3GALT2, FRZB, PTPN13, GSDMA, CD163, ARHGEF37, TRIM40, ARHGEF38, HLA-DMB, HBB,
KRT17, DGKI, ARHGEF10L, RBFOX1, TMEM40, DMKN, CHRM1, LRP2, APOA1, CLDN14, LINC03040, STK31, HAS1, CACNA1C, CD300LB, SIGLEC6, CLU, HPGDS, CREB3L3, FBXO15, GPR20, HLF, SLC5A9, LRP3, GABRB2,
SLA, PIGR, CTNND2, DUSP13B, TNFSF10, PTX4, LMAN1L, CMTM7, OTUB2, STK32A, SPAM1, THAP10, RYR2, DSCR10, INPP4B, ZSCAN10, ZIC4, GPR19, PRSS8, ABCB4, IGFBP3, H4C2, PRR5L, LRRC25, CD200R1L,
GGTLC2, EPHB2, CD74, BACE2, BMAL2, CDHR2, OPRK1, TPO, KLHL31, MTUS1, EPB41L4A, RGS8, CHRNA1, ADAMTS18, LIX1, GFRA1, ONECUT1, KSR2, GPR152, OLIG3, ADAMTSL1, TRIML2, SULF2, NEURL1B, TMEM229A,
CCL5, KLK4, CEACAM21, CIMIP2A, FUT5, PROC, ARSD, SELENOV, KLK14, RHEX, TWIST1, MGLL, ARHGEF5, NECAB2, ARHGEF17, BICDL2, TCEAL7, OR1F2P, LY6G6C, SYCP2, USHBP1, DDO, TAFA2, SLC8A2, CRYBB1,
SLC6A4, IGFBP2, CPN1, CD36, ADCY10, CNTNAP4, GPR156, KCNH8, LILRB4, KLRG2, TNFRSF14, GADD45B, POU5F1P3, FCGR2B, TRPM1, EPHA1, SAMD11, C10orf105, HTRA3, SDR9C7, PLEKHA6, PSG9, LMCD1, ADRA1D, USH1C,
XYLT1, DDX25, NXPH1, SYCP3, TMEM132B, PLAC8, THRSP, ADAMTS12, ZNF385D, BMP6, AFF2, UNC5D, TUB, SLCO4C1, NR2F1, GPX2, RBM44, FAM9A, CTAG1B, KCNMB2, IL6R, CCND1, SIGLEC10, LGALS4, FGD3,
SIGLEC5, CYP17A1, LY6G6F, KCNQ5, PGR, BEAN1, DBIL5P2, EGFLAM, FCRLA, TTC22, LPP, SOAT2, C3, LOC100128398, FHL1, TOX2, OIT3, MALL, PJVK, CD44, CD1E, GAS7, SOX13, LOC100132215, MPPED2,
SCTR, ZNF423, PPARGC1A, PLEKHG1, HOXC11, ATP1A4, CHIT1, ANGPTL2, SYT2, GADL1, MUC4, ROBO4, TMEM130, ADAM18, PKHD1, FPR2, AMZ1, IGSF22, WBP2NL, SCN10A, CYP26C1, LPAR1, TTC23L, FBXW10B, LOXL2,
NAV2, ACTL9, CD82, CTSW, FLJ21408, GREB1, BICC1, P2RY6, GPR142, KCNG1, HSPB8, SHD, SDK2, PKD2L2, SEZ6L, ALDH3B2, MYO7B, ITGB2, MS4A4A, GRM2, CAVIN3, AMN, PTGER1, IQCF3, MBNL3,
LHB, ERC2, ARMH1, DHRS9, DAO, SULF1, PIWIL3, TMEM229B, KRT222, BPESC1, KANK3, HGD, NOD2, NOX5, ZFR2, VIPR1, SAG, GUCA1A, MCF2L, SLC39A2, RIN3, RAB25, TNFRSF11A, ZNF843, PSTPIP1

Perturbed factor: SMAD5 (DataSet_02_48)
